Organism: Homo sapiens
Source: Enrichr library LINCS L1000 Chem Pert
Set type: genes differentially expressed after treatment with a drug or compound
Resource: https://clue.io/

Up-regulated or higher (79):
ZNF821, DLEC1, KRT12, XBP1, ADH5, KBTBD11, AQP9, HIF1A, P2RY13, EPS8, PRDM2, ABCA5, ASB4, NR0B1, LIN7A, PYY, GATA2, ZKSCAN4, PLS1, PPP3CA, ZNF83, OR10J1, ZNF451, H2BC8, KATNA1,
BRCA2, NR4A2, COL4A1, PPWD1, ENSA, MOG, TFCP2, RRP1B, HAX1, UCP3, MBNL1, ESR1, TNK2, ANGEL2, MAU2, HBS1L, ATP6V0E1, CBX8, IPO9, OSM, CACNA1G, MLNR, CYP2A7P1, GRN, JUN,
LARP1, DPF2, BTF3P11, CYP3A43, HNRNPA3, CD320, ASRGL1, PRPF4, KNG1, DEPDC1, ITGA10, CNDP2, PLXNB2, PMP22, DHRS7, ZNF862, CCDC144A, APOE, ITGBL1, RB1, CFLAR, PTMA, NR0B2, PRKX, DDB2,
GATA1, ST6GALNAC2, FOXI1, GABPB1

Down-regulated or lower (60):
ABCF3, ABHD2, ACVRL1, ADAMTS2, AKR7A2, ALDH9A1, ALDOA, AMBRA1, ANKRA2, AP1S1, ATF7IP, ATP9A, ATXN7L1, B4GALT7, BBS4, BEX4, BIRC3, BNC2, BTRC, CAPN1, CASP1, CD59, CDK5RAP3, CHST3, CLEC1B,
CLEC2B, CLN3, CMKLR1, CTAGE11P, CUEDC1, DDX31, EFCAB14, EPHA3, EVA1B, FBLN1, FDPS, FERMT2, FXR1, GPHN, GRK3, HGF, HOXB8, ILK, KDSR, LINC00574, LPGAT1, MACF1, MRPS2, NALF2, OXCT1,
PDLIM1, PLK1, SCP2, SKIC2, STAT5B, TATDN2, TSPAN3, TSPAN4, YJU2, ZMIZ1

Gene list: CPC006 SKMEL28 6H-tw 37-10.0
